Gene set: LJP005 MDAMB231 24H-neratinib-0.12
Species: Homo sapiens
Database: Enrichr library LINCS L1000 Chem Pert
Set type: genes differentially expressed after treatment with a drug or compound
Resource: https://clue.io/

Up-regulated or higher (25):
ANXA3, ASNS, NUPR1, ATF3, SLC7A1, PSAT1, MTHFD2, SYBU, SORBS2, ABAT, NQO1, AARS1, VAV3, YARS1, ACTN1, PHGDH, PDZK1IP1, EIF4EBP1, S100P, HBB, S100A9, RHOB, SHMT2, PCK2, SLC7A11

Down-regulated or lower (8):
CXCL8, VCAN, STMN1, H4C3, NR4A2, TMEM158, SLC26A2, KDM3A
